Gene set: HMOX1
Species: Homo sapiens
Database: Harmonizome dataset CM4AI KOLF21J CRISPRi Gene Perturbation Atlas
Description: heme oxygenase 1. Heme oxygenase, an essential enzyme in heme catabolism, cleaves heme to form biliverdin, which is subsequently converted to bilirubin by biliverdin reductase, and carbon monoxide, a putative neurotransmitter. Heme oxygenase activity is induced by its substrate heme and by various nonheme substances. Heme oxygenase occurs as 2 isozymes, an inducible heme oxygenase-1 and a constitutive heme oxygenase-2. HMOX1 and HMOX2 belong to the heme oxygenase family. [provided by RefSeq, Jul 2008] (NCBI Entrez Gene Database, 3162)
Set type: gene perturbation
Association: gene-gene perturbation associations by differential expression of gene A following perturbation of gene B
Measurement: gene expression by RNA-seq

Increased expression (247):
ALPK2 MYO1G CPLX4 ACE2 SP1 NWD2 CCDC42 EPHB3 BOLA2 EMCN FGFBP2 HBM LONRF3 PECAM1 HCRTR2 TRIM74 ANKRD34A BSX FOXI2 S100P CELA1 HMGN3 FGF7 CCDC83 MYOZ2
TMPRSS6 SETD1A RSPH4A UPF3A TMIGD1 KCTD7 ZPLD1 DNAAF1 NLRP6 PASD1 BDKRB1 UGT2B4 METTL21C PODN DSPP IMPG1 FXYD3 WFDC11 GC ANKRD30A SPNS3 TCF23 LOC124901449 CYP3A4 LRRD1
SLC5A1 OR11A1 ZNF492 OR52H1 TOR4A FBXL8 SDR9C7 WNT11 AGTR1 FOXL1 PTGDR2 NXPE1 TUBA3D OASL SECTM1 TBX22 TAS2R5 NTRK1 PLVAP GNLY IL6 CYP4A11 IL17RE KCNJ1 NPSR1
HSD3B2 SULT1A3 KCNT1 SIGLEC9 MYOT DDN TBX3 APOBEC4 SPINK6 NANOS2 TMEM176B CENPB OR1A1 RAX EPPIN GZMM MILR1 SLC12A3 SNX31 SST SIRPD SAMD5 C21orf140 IL9R FGR
RIPPLY1 AGAP2 DLX3 TTC17 UBE2L5 IL19 GARIN6 CGB2 DRD2 MCCD1 IFITM5 CCDC179 MUC15 DNAAF6 LTA4H OTOP3 NT5C1B NOBOX SERPINB3 WASH8P DDI1 ADCY4 LY6S OR1R1 OR9H1
GOLGA8R CHST5 SERPINB2 KLHDC3 POU4F1 HIGD2B GLYATL1B SLC38A8 CD27 TRIM7 LGALS12 LY6G6D GREP1 CPNE8-AS1 RGS13 ADGRG7 TECRL CARD9 SUN5 STMND1 TTLL13 KIF4B ZMYND10 MAGEB17 KCNC2
NUTM2A ALPG ACP3 SYTL4 PLG SNTN ARX EIF2S3B TLCD2 MT1A PXT1 PIK3C2A PAG1 KRT15 SPATA3 FHIP1A SOFU1 GRK7 VNN2 HDGFL1 H1-8 CALHM1 TDRD10 EWSR1 CEBPE
SUPT20HL2 GP1BA TFAP2A CLXN IL17REL GNA15 ABCG8 APLNR PLPP4 KCNA6 MPZL3 RECQL5 ZFR TMPRSS7 PKIB CHD9 LYPD6 CBLL1 DIAPH1 MYEF2 KLHL9 MEIS3 ARAP3 OAT TBX10
KCTD6 RAD21 MGAM PLOD2 NDUFAF3 ZNF613 RAB12 CDK9 KRT8 PLEC THY1 TMEM106C FKBP1A SNX2 ZNF43 CRYZL1 KLF9 MXD1 LXN SH3GL1 EIF4G1 RUFY1 ADAMTS9 STXBP5 ASB7
PHETA1 TPBG PPIL1 PIP4P1 CLPTM1L WNT5A PPT1 SERTAD1 RCBTB1 TRAF3 EML4 BNIP3L ZBTB11 ZDHHC2 SRCAP CA14 CHSY1 RDM1 SGSH LIF HNRNPR ITGA2

Decreased expression (109):
RAD51AP2, KCNQ3, RPS6KA2, MORC3, ECE2, CHD7, EXOG, MROH5, RLN1, AGBL1, C22orf23, CNOT6L, BKGD, PCDHGA9, TSSK6, EFNA3, SPMIP8, KBTBD12, ABCF3, YARS1, FAM217A, HSPA4, GNRHR, CRYGB, AKR1C2,
KL, PSCA, COPZ2, TRIM15, ROBO4, IRF8, P2RY2, AMBP, FAM90A1, GDNF, RGPD4, SLC23A3, ZNF804A, NR4A3, FUT6, MAP3K19, TRIM52, CER1, TBXT, H2BW2, ITGA10, CPHXL, CDH24, CDH22, DNAAF19,
PDF, RSAD2, NHLRC4, SPDEF, PSD2, SHC4, LRRC73, DLK2, WFDC10A, LIMS2, GABRD, GBX1, SRP68, RGS7BP, ITFG2, BMP8A, SERPINE1, FAM209A, KCNAB1, POLR2E, XRCC4, RETREG2, KIF5B, DHX38, NOL4L,
CREG1, SIRT6, BAP1, CDC25C, KATNB1, S100A6, TMEM59L, GPRASP1, DIMT1, FGD6, MAMSTR, HDAC2, SPDYE18, DEPDC4, S100PBP, POLR1A, CCDC170, C11orf42, CPT1B, RIPK4, GPR87, B4GALT5, ZSCAN30, STX18, AGO2,
ATP10A, ZCCHC7, HAGHL, DHFR, VPS33B, CFAP54, MRPL12, PCDHA5, PXN
